Minodronic acid_SW480
Homo sapiens, Harmonizome dataset Tahoe Therapeutics Tahoe 100M Perturbation Atlas

Minodronic acid perturbation in SW480 cell line (Tahoe Therapeutics)

Set type: drug perturbation
Association: gene-drug perturbation associations by differential expression of gene following drug perturbation
Measurement: gene expression by RNA-seq

Increased expression (100):
MYH9, NAV2, RPS12, RPS3, RPL37A, GAPDH, TMSB10, RPL35, HNRNPA2B1, HNRNPA1, NONO, HNRNPH1, WWOX, RPL3, ITPR2, PTPRN2, RAD51B, PDE4D, ROBO1, TNS3, RPS15A, HNRNPU, MSN, TEAD1, NUMA1,
RPS23, MT2A, DST, RPS29, GBE1, RPS17, RPL13A, HDAC4, MGAT5, SMC1A, NSMF, CPNE1, SPTBN1, PLEC, NAP1L1, LUC7L3, PCLO, RPL26, EEF1G, ARGLU1, ADGRL2, ZNF638, DIAPH3, CSNK1A1, APLP2,
FYN, RPS8, ASPH, RPL11, RPL36, ATXN1, RPS27A, TOP2A, RPLP2, DNAJC5, LOC112694756, MYL6, MYH10, PRELID2, EEF2, PCBP2, CEMIP, CENPF, H1-4, EIF4A1, CEMIP2, SET, ARID1B, NDRG1, EXOC4,
PPP1R15A, CHST15, RPSA, IMMP2L, FHIT, RPS13, RPL28, ZNF292, HUWE1, WSB1, NOP56, H1-2, LRCH1, OGT, INCENP, RPS11, UQCRB, RPS27, DYNC1H1, HYOU1, CEP128, SMC4, PCCA, EZH2, RERE

Decreased expression (100):
RPL35A VCL SLC5A3 PABPC1 ANXA2 HSPA5 BCL2L1 HSP90AA1 CCND1 TPT1 TPM4 HMGA1 EZR HSPD1 AHNAK ROBO2 TMEM123 AKAP12 CANX KPNB1 SLC2A3 CDK6 KRT18 HSPH1 SLC38A2
MRPS6 ITGA6 RPS24 NUFIP2 GNB1 PERP RABGEF1 S100A6 TBC1D8 PHLDA1 NFAT5 ROCK2 ZFP36L1 SCD RPL34 EIF1 EGR1 DCBLD2 HMGB1 CBX3 GOLGA4 RPLP0 MYOF IPO7 CD9
LIMS1 RPS6 ZKSCAN1 IGF2 SMURF2 TUBA1B ERO1A PTMA ANO1 RPL39 MED13 PDGFA IGFBP3 RPL27A GNAS PTGES3 GTF2IRD1 TAX1BP1 SEC31A ANXA3 STAU1 N4BP2L2 SH3KBP1 BPTF S100A4
ITPRID2 SENP5 GARS1 ZBTB38 IARS1 HM13 NCEH1 STT3B ZBTB20 CLIP2 SLC2A1 FOSL1 ZCCHC7 ATP1A4 SOX4 ZFR CEP350 SERINC5 LAMB3 KRT19 SMARCC1 LAMA4 RBP1 UBE2K HSPA9
